Organism: Homo sapiens
Source: Enrichr library RummaGEO DrugPerturbations 2025
Set type: genes differentially expressed after treatment with a drug or compound
Resource: https://rummageo.com/

Up-regulated or higher (90):
AARS1 ANKRD11 ASNS ATF4 ATP6V1C2 BCAT1 CCL15 CDK4 CLTC DBI DNAJA1 DSCAM EIF2S2 ERG28 ERP29 FDFT1 FTH1 GARS1 GPT2 H3-3B H4C15 HMGCS1 HMGN2 HSP90AA1 HSPA5
INSIG1 IQCN IRAG2 IRF2BP2 LOC102724560 MCM7 MMAB MTDH MTHFD2 MVK NACA NFATC2 PCK2 PDS5A POU2F2 PPIA PSAT1 RAN RPL10A RPL11 RPL13A RPL15 RPL31 RPL32 RPL35A
RPL36 RPL36AL RPL37 RPL37A RPL7 RPL9 RPS11 RPS19 RPS20 RPS21 RPS23 RPS27A RPS29 RPS5 RPS6 RRAGA RUMY1 SCD SCUBE3 SESN2 SETD5 SLC25A6 SLC7A1 SLC7A11 SOAT2
SRP14 STMN1 STRADA THTPA TOMM7 TPT1 TRAF3IP2 UBA52 UBB UBE2E1 UGT1A10 URGCP-MRPS24 WDR74 XKR9 ZNF140

Down-regulated or lower (84):
NOP56, SUPT16H, SLC43A2, HNRNPM, H2AC11, SCAF11, BCLAF1, TACC3, DNAJC5, HNRNPAB, H1-4, MEST, ABCF1, JUND, SH3PXD2A, RBMX, NPM1, MAN1A1, SAMD10, ACIN1, GSE1, DDX24, PNN, HNRNPL, HEY2,
KDM4B, PKM, FYTTD1, RASA4, GOLGA8H, RAB30, SYNGR2, KLF2, PRKAR1A, ZFP36L1, GTF3C1, KIF11, CHD4, MLF1, GCC1, PTPRA, PTMA, H1-5, PDGFA, PMAIP1, RBM22, HIPK2, GTF2H2C, GRB2, PRPF4,
H4C15, HIVEP1, CCDC110, SRRM1, GALNT2, SLC17A9, HNRNPH1, POTEF, ZFC3H1, DET1, JUN, PITPNM2, KCNJ12, HOXC4, RGS1, PSMD14, SORBS2, EGR1, EZR, PRMT1, EIF4B, DUSP2, ACTG1, EIF4A1, ARID3A,
EIF3A, PDE3B, EGR2, AMIGO3, WDR82, KLF6, HNRNPC, PSIP1, NPTX1

Set: GSE122509,GSE122513 1 V 0 IBRUTINIB HUMAN
Study: GSE122509, GSE122513
